# Idarubicin (hydrochloride)_HT-29

Organism: Homo sapiens
Source: Harmonizome dataset Tahoe Therapeutics Tahoe 100M Perturbation Atlas
Set type: drug perturbation
Association: gene-drug perturbation associations by differential expression of gene following drug perturbation
Measurement: gene expression by RNA-seq

Idarubicin (hydrochloride) perturbation in HT-29 cell line (Tahoe Therapeutics)

Increased expression (100):
BCL2L1, ATAD2, SLC12A2, TRAPPC9, LOC102724023, RPS2, ROCK2, MKI67, SMYD3, RHPN2, NTN4, LATS2, ASAP1, HSPA8, NECTIN2, NCEH1, RPS6, RPS12, ABTB2, RPL4, CALM2, FOSB, PPP1R15A, LSR, HSP90AA1,
TNFRSF21, PITPNC1, SIPA1L3, AKAP12, IMMP2L, EEPD1, SHROOM3, RND3, ARL15, ARHGAP23, HMGN2, PELI1, WWOX, TUBB4B, TUBA1B, PPL, NSMCE2, ARL6IP1, DPP4, ARID1B, SEPTIN9, BCAS3, SERPINA1, SGMS2, TNFSF15,
GPHN, LMO7, HMGB2, STAT1, SMC1A, WNK1, TOP2A, WWC1, EEF1A1, PRKN, NCOR2, EIF3A, CENPP, THSD4, TGFA, FAF1, NXN, TEX14, SCAPER, PARD3B, B4GALT5, ARHGAP42, ST14, NFE2L1, STRBP,
ANXA11, RIGI, GOLM1, SOX9, TACC2, ETV6, MYO1D, TPM3, CCNYL1, BRCA2, AOPEP, TPI1, PBX3, PRRC2B, IRF3, MAD1L1, TMEM117, EXOC6B, PRAG1, WDPCP, HELLS, SPIDR, MYH9, PI3, CLIC5

Decreased expression (100):
NDRG1, HSP90B1, GFPT1, FTL, FRY, LDHA, PABPC1, PDIA3, FNDC3B, LYZ, ANXA2, HSPA5, TXNRD1, P4HB, SLC7A11, ATXN1, GMDS, PGK1, TMEM65, GARS1, GCNT3, IARS1, GOLGA4, ERO1A, SCD,
P4HA1, MBNL2, KMT2C, EPS8, AGR2, ZBTB20, SLC2A1, DNAJC3, GCLC, SEC31A, BIRC6, HMGCS1, CCSER1, ERRFI1, CANX, TRPS1, TMEM123, SAMD12, SQSTM1, HSPD1, HM13, CYP3A5, WASF2, PATJ, DIAPH2,
PIK3C2A, CTNNA1, ARF4, MUC5AC, ZMYM2, CD55, TMSB10, GSK3B, AGAP1, S100A6, CCNY, MORF4L2, ENO1, MYH14, COPB1, ZNF292, CD2AP, TES, KDM3A, MBNL1, SBF2, HDLBP, PTPRK, LOC112694756, RAB1A,
TMTC2, GPRC5A, CSDE1, DSCAM, POTEF, USP34, ACACA, COG5, NF1, SPINT2, FAM13A, EIF3H, DGKH, TRAM1, HYOU1, USP3, PAN3, SLC45A4, PKM, WDR45B, ASNS, PTMA, AKAP13, XPOT, HNRNPA2B1
